CPC006 A375 6H-bjm-ctd2-9-10.0
Homo sapiens, Enrichr library LINCS L1000 Chem Pert

Set type: genes differentially expressed after treatment with a drug or compound
Resource: https://clue.io/

Up-regulated or higher (129):
- PWP1 (PWP1 homolog, endonuclein)
- EMC7 (ER membrane protein complex subunit 7)
- REEP5 (receptor accessory protein 5)
- CENPS (centromere protein S)
- ARID5B (AT-rich interaction domain 5B)
- CARMIL1 (capping protein regulator and myosin 1 linker 1)
- TAFAZZIN (tafazzin, phospholipid-lysophospholipid transacylase)
- SPEN (spen family transcriptional repressor)
- GYS1 (glycogen synthase 1)
- EIF4E (eukaryotic translation initiation factor 4E)
- IGFBP1 (insulin like growth factor binding protein 1)
- AP2S1 (adaptor related protein complex 2 subunit sigma 1)
- AGO2 (argonaute RISC catalytic component 2)
- UBQLN2 (ubiquilin 2)
- DLEU2 (deleted in lymphocytic leukemia 2)
- APOO (apolipoprotein O)
- IGSF9B (immunoglobulin superfamily member 9B)
- ALDH1L1 (aldehyde dehydrogenase 1 family member L1)
- ARG2 (arginase 2)
- HYMAI (hydatidiform mole associated and imprinted)
- RRAGA (Ras related GTP binding A)
- RAP1GAP (RAP1 GTPase activating protein)
- ABLIM1 (actin binding LIM protein 1)
- DDB2 (damage specific DNA binding protein 2)
- DNAAF2 (dynein axonemal assembly factor 2)
- CD44 (CD44 molecule (IN blood group))
- CEP135 (centrosomal protein 135)
- ASRGL1 (asparaginase and isoaspartyl peptidase 1)
- HSP90B1 (heat shock protein 90 beta family member 1)
- C11orf71 (chromosome 11 open reading frame 71)
- CCDC177 (coiled-coil domain containing 177)
- CASQ1 (calsequestrin 1)
- UBE2C (ubiquitin conjugating enzyme E2 C)
- CACNG5 (calcium voltage-gated channel auxiliary subunit gamma 5)
- KIF5C (kinesin family member 5C)
- DDIT4 (DNA damage inducible transcript 4)
- MSX1 (msh homeobox 1)
- DERA (deoxyribose-phosphate aldolase)
- ESR1 (estrogen receptor 1)
- WASHC3 (WASH complex subunit 3)
- SYK (spleen associated tyrosine kinase)
- VARS1 (valyl-tRNA synthetase 1)
- TBC1D1 (TBC1 domain family member 1)
- UTP14A (UTP14A small subunit processome component)
- BAP1 (BRCA1 associated deubiquitinase 1)
- JPT2 (Jupiter microtubule associated homolog 2)
- HSD17B11 (hydroxysteroid 17-beta dehydrogenase 11)
- C5 (complement C5)
- ELAC2 (elaC ribonuclease Z 2)
- CDC45 (cell division cycle 45)
- AURKA (aurora kinase A)
- STXBP1 (syntaxin binding protein 1)
- ITGB3BP (integrin subunit beta 3 binding protein)
- EZH2 (enhancer of zeste 2 polycomb repressive complex 2 subunit)
- ABCA6 (ATP binding cassette subfamily A member 6)
- IKBKB (inhibitor of nuclear factor kappa B kinase subunit beta)
- EMG1 (EMG1 N1-specific pseudouridine methyltransferase)
- ATXN10 (ataxin 10)
- EDEM3 (ER degradation enhancing alpha-mannosidase like protein 3)
- CACNG4 (calcium voltage-gated channel auxiliary subunit gamma 4)
- ZNF148 (zinc finger protein 148)
- ARL4A (ARF like GTPase 4A)
- TAF4 (TATA-box binding protein associated factor 4)
- UGCG (UDP-glucose ceramide glucosyltransferase)
- GZMA (granzyme A)
- RHOV (ras homolog family member V)
- CD244 (CD244 molecule)
- NR3C1 (nuclear receptor subfamily 3 group C member 1)
- ERAP1 (endoplasmic reticulum aminopeptidase 1)
- CCL25 (C-C motif chemokine ligand 25)
- DSG2 (desmoglein 2)
- ITPR1 (inositol 1,4,5-trisphosphate receptor type 1)
- FZD3 (frizzled class receptor 3)
- COPZ2 (coat protein complex I subunit zeta 2)
- GTF2H2B (general transcription factor IIH subunit 2B (pseudogene))
- NOS3 (nitric oxide synthase 3)
- CHMP4A (charged multivesicular body protein 4A)
- APOE (apolipoprotein E)
- AQP1 (aquaporin 1 (Colton blood group))
- ENC1 (ectodermal-neural cortex 1)
- TCERG1 (transcription elongation regulator 1)
- DCTD (dCMP deaminase)
- PRCP (prolylcarboxypeptidase)
- ADCYAP1 (adenylate cyclase activating polypeptide 1)
- HOMER2 (homer scaffold protein 2)
- CA12 (carbonic anhydrase 12)
- CDC20 (cell division cycle 20)
- DGCR6L (DiGeorge syndrome critical region gene 6 like)
- CASP10 (caspase 10)
- TGFB2 (transforming growth factor beta 2)
- ATP1A1 (ATPase Na+/K+ transporting subunit alpha 1)
- SHB (SH2 domain containing adaptor protein B)
- DICER1 (dicer 1, ribonuclease III)
- NR1H2 (nuclear receptor subfamily 1 group H member 2)
- AKR1C3 (aldo-keto reductase family 1 member C3)
- MNAT1 (MNAT1 component of CDK activating kinase)
- P4HTM (prolyl 4-hydroxylase, transmembrane)
- AAMDC (adipogenesis associated Mth938 domain containing)
- KIF18B (kinesin family member 18B)
- XRCC4 (X-ray repair cross complementing 4)
- FAIM (Fas apoptotic inhibitory molecule)
- GPR107 (G protein-coupled receptor 107)
- CCDC59 (coiled-coil domain containing 59)
- AASS (aminoadipate-semialdehyde synthase)
- FOXC2 (forkhead box C2)
- CERS4 (ceramide synthase 4)
- AMPH (amphiphysin)
- NPHP4 (nephrocystin 4)
- VWA7 (von Willebrand factor A domain containing 7)
- ATP11A (ATPase phospholipid transporting 11A)
- FAH (fumarylacetoacetate hydrolase)
- ELAVL2 (ELAV like RNA binding protein 2)
- COL10A1 (collagen type X alpha 1 chain)
- ATP2C1 (ATPase secretory pathway Ca2+ transporting 1)
- ARHGAP33 (Rho GTPase activating protein 33)
- COX16 (cytochrome c oxidase assembly factor COX16)
- DNAJC24 (DnaJ heat shock protein family (Hsp40) member C24)
- FOXI1 (forkhead box I1)
- CMAS (cytidine monophosphate N-acetylneuraminic acid synthetase)
- DHRS7 (dehydrogenase/reductase 7)
- ZNF512B (zinc finger protein 512B)
- LOXL3 (lysyl oxidase like 3)
- LAP3 (leucine aminopeptidase 3)
- CEP83 (centrosomal protein 83)
- NOSIP (nitric oxide synthase interacting protein)
- CRCP (CGRP receptor component)
- CBLL1 (Cbl proto-oncogene like 1)
- HNF4G (hepatocyte nuclear factor 4 gamma)
- HMX1 (H6 family homeobox 1)

Down-regulated or lower (48):
GABRR2 BCAT1 CASKIN2 FERMT2 GFI1B H2BC8 HGF BRCA2 EGFR STAT5B DNAH3 ATXN7L1 RPN1 CTNNA1 CHD3 PIP4K2B APAF1 EBP LINC01565 CHN2 H2AZ2 RPAP1 CCDC33 ATP5MJ DEGS1
ADGRB3 CD81 ELK4 PRUNE1 CREB1 ANGPT2 PTPN1 CLTA RETREG2 ELMO1 HROB GZMK GJB5 GPATCH3 CD6 ABCC8 LSR CIZ1 GTF2A1 H2AC8 PCM1 ASF1A NPRL2
